Gene list: CPC017 SKB 24H-norketamine hydrochloride-10.0
Species: Homo sapiens
Database: Enrichr library LINCS L1000 Chem Pert
Set type: genes differentially expressed after treatment with a drug or compound
Resource: https://clue.io/

Up-regulated or higher (81):
ABHD4 ADCK2 ARHGAP28 ATXN2L AXIN1 B3GNT1 BBS4 BNC2 C1QA C1QB CDC40 CDC42 DDX60 DNAH9 DTNA ELOC ERC2 FAM120A GABRP GNL3L HAVCR1 HTR3A ITIH4 KCNF1 KDM6A
KLK8 KPNA6 MEAK7 MMP1 NCKAP1 NPEPL1 NQO2 PATJ PLP1 PLS3 PLSCR2 PLSCR4 PLXDC1 PLXNA1 PLXNB1 PLXNB2 PODNL1 PODXL POLR3F POP5 PPP1R14B PRDM2 PRX PTMA PTPN6
REEP4 RFPL2 RFX1 RHOV RIMS2 RNASEH2A RPA1 RPA3 RPL18 RREB1 SERPINB13 SERPINB3 SLC17A2 SLC22A1 SLC29A1 SLC30A10 SLC38A6 SLC38A7 SLC3A2 SNAPC3 SNTB2 SOD2 SOX11 SPICE1 SPINK2
SPN SPPL2B SQLE SRC SRPK3 SSTR3

Down-regulated or lower (116):
ACAN, ACAP1, ADK, ADM, ALDH7A1, ALPL, AMIGO2, ANK2, AP1S1, AP1S2, APOC4, ARHGAP15, ARPC4, ASAP3, ASB4, ASGR2, ATF4, ATG3, ATP2B1, ATP9A, B4GALT1, BBS7, BCAN, BFAR, BLVRA,
BRD4, C6orf62, CACNB1, CALCB, CAPG, CCDC15, CCDC33, CCDC40, CCL5, CCND1, CCNL1, CDC14A, CGREF1, CHD7, CHRNB1, CHRNG, CMPK1, CNGB3, COPS8, COPZ2, CORO1A, CPNE3, CPS1, CPS1-IT1, CTTN,
DBP, DCP1A, DCPS, DDX19A, DDX27, DMP1, DNAJC6, DPT, EIF3M, EPS8, ERAP1, ERLIN1, FAM234B, FAM53B, FDFT1, FOXG1, FPR2, FRZB, FSTL3, GABRG2, GCG, GYS1, H2AC11, HIKESHI, HLA-DRA,
HMOX2, IKBKE, ITGB3, LIN7A, MAPKAPK5, MRPL24, MRPS2, MTCL1, NFE2L2, NPAS1, NPBWR2, NR2F6, NRIP3, NTRK2, NUMA1, NUP133, PCLAF, PLK1, PLXND1, PMP22, PMPCA, PNLIPRP2, PPP2R5D, PROM1, PSMD4,
PTGDR, PVR, RADX, RARB, RBM15B, RBM6, SSBP2, ST3GAL6, TPD52L2, UBE2J1, USP1, WDR83OS, ZMIZ1, ZNF10, ZNF783, ZNHIT2
